Up-regulated Genes In SCA6 iPSCs Vs Control iPSCs GSE85347
Mus musculus, Enrichr library HDSigDB Mouse 2021

Study: GSE85347
Set type: gene signatures collected for Huntington's disease research
Resource: https://www.hdinhd.org/

Genes (34):
Filip1 Pimreg Snx24 Cgref1 Rcan2 Thsd7b Tfdp1 Elapor2 Impdh1 Pkib Gnas Lhpp Rnf212 Ube2ql1 Lrrc14 Ubd Lsmem1 Jakmip2 Mink1 Naaa Mettl27 Krtap3-2 Trim58 Csrnp3 Pms2
Rwdd2b Rtn4rl1 Sdc3 Mrc2 Tmem163 Myom2 Cdk18 Rnf112 Slc25a23
